Screen: Cell-essential genes in RT-4
Species: Homo sapiens
Database: BioGRID ORCS
Description: To identify gene hits at an FDR < 0.05, ORCS estimated FDRs for the CERES Avana dataset using customized gold-standard positive and negative sets of genes. The custom positive set included genes essential in at least 90% of cell lines in both the CERES Avana dataset (PMID:29083409) and the 10 lines included in Bertomeu et al. (PMID:29038160). The custom negative set included genes essential in zero cell lines from one of the two datasets and in <=10% of the other dataset.
Cells: RT-4 (Bladder Transitional Cell Carcinoma Cell Line)
Setup: Timecourse, 21 Days
Phenotype: cell proliferation
Library: Avana (CRISPRn, knockout, Cas9)
Format: Pool, negative selection
Genes scored: 17670
Analysis: CERES
Hit criterion: Score.2 (FDR) < 0.05
Study: Meyers RM (2017), PMID 29083409

Hits (1325):
TBC1D3C, BUB3, POLR2L, RACK1, SNRPD1, EEF2, YRDC, PSMA3, PSMB6, PCNA, SS18L2, RAN, YARS2, WDR82, DYNLRB1, SNRPA1, PSMB3, PRELID1, RPS8, SF3B5, POLR2J, SPC24, INTS3, KIF11, TMED7,
RPL11, RPL10A, TBC1D3H, RPP21, NCBP2, DBR1, ANKLE2, TXNL4A, RPS19, RPL4, POLR1C, WEE1, SRSF2, RPL37, POLR3K, TAF6, RPL12, SF3A1, PSMA1, CDC23, CDK1, DNAJC17, RPS9, PRPF19, CDC27,
NIP7, RPLP2, RRM2, HNRNPK, DPAGT1, CIAO3, AIRIM, MYC, PAFAH1B1, MED30, PSMD7, RUVBL1, CDC16, GUK1, HSPE1, POLE2, RPL23, MRPL33, CDC45, RPL27, SF3A2, INTS11, RPS20, POLR2D, PLK1,
DDX49, AARS1, COPS6, RPL24, DUT, H2BC11, RPS29, ALG2, MIS18A, GEMIN5, SARS1, SMU1, LSM2, SFPQ, CHAF1B, SYF2, PUF60, MASTL, SUPT5H, CDC123, CTCF, UTP4, PSMD4, DDX47, RBM25,
FAU, EIF3G, PSMB4, COPB1, RFC3, PCBP2, POP5, FMC1-LUC7L2, NACA, DHX37, RPL9, FARSB, PSMD6, DDB1, ZMAT2, COPA, LUC7L3, H3C15, DHDDS, NEDD1, SMC2, MRPL57, RGPD6, NCAPG, LONP1,
TXN, GINS2, RPS3, RNPC3, MRPL4, SNRPF, AFG2B, TRRAP, POLR3A, RPL26, KPNB1, PFDN2, TRAPPC1, CDCA8, TINF2, SYS1, SOD1, RSL24D1, SUPT6H, SEC61A1, SAE1, MMS22L, DDX10, XAB2, ELP5,
POLR3H, NDUFB6, PSMC3, GRPEL1, ELOB, WDR43, NELFB, CLTC, SNRNP200, NXF1, RPS16, BIRC5, PSMD14, ATP6V1B2, RPS25, SF3B3, CCT3, CIAO1, TTC27, BUD31, ETF1, MED11, GARS1, UTP15, PMPCA,
WDR18, RAD21, RPS2, ATP6V0C, RPP30, RPL36, EIF2S1, MRPL21, CCNA2, CPSF1, GINS1, TIMM10, CDC5L, TRMT112, ZBTB11, ST20-MTHFS, DDX51, SCAP, CENPW, NUS1, SNRPE, RBM8A, MAK16, PPP2R1A, YARS1,
SNRNP25, RPL8, SAP30BP, CARS1, RPA2, CCT4, VCP, CPSF4, VPS25, RNGTT, PRPF38B, HAUS1, ANAPC11, POLR2I, MTOR, LRR1, PRPF8, RBM39, SF3B4, TANGO6, GPN1, MCM5, ESPL1, THAP1, SNAPC1,
RBM22, SRBD1, VARS1, SNAPC5, DTYMK, PSMG4, SPOUT1, TPX2, CHMP5, SRSF7, DCTN6, ECT2, PSMA2, RPS28, PELP1, MARS2, PSMA6, RFC2, RPL7A, PDCD2, TRAPPC8, TUBB, TIMELESS, PPP1R15B, FCF1,
RRM1, DYNC1H1, MRTO4, GTF3A, XPO1, CKAP5, TARS1, LETM1, DAD1, PHB1, CHMP6, RPS11, POLR3E, CSTF1, CHORDC1, AURKB, EIF3A, NVL, RPA1, SNRNP27, RPS27A, EIF3CL, H3C13, NOC4L, LTO1,
CIAO2B, EIF5, EIF4A1, COX7C, CCND1, NUP43, TOP2A, XRN2, SMC4, SMARCB1, COPE, WDR12, FAM86B1, OR4F4, TSC22D2, RPL7, SAP18, THOC1, TSR1, PSMA4, MDN1, TUBGCP2, CDAN1, NAA15, PI4KA,
H2AC4, DONSON, EPRS1, NOP2, MRPS34, CNOT3, RMP64, CSNK2B, HSPA9, FOXD4, PELO, GTF2B, RPL3, CHMP2A, MTBP, UBE2M, RPL5, TRIAP1, CLNS1A, PAK1IP1, RPS6, POLR2E, ZNHIT2, MCM2, HNRNPH1,
URB1, GSPT1, EIF1AD, RPSA, RFT1, EXOSC6, HDAC3, ATP6V1F, GPN2, SNRPD2, ZMAT5, TRNT1, UBE2N, NOL9, SNAPC3, MRPL18, SON, TNPO3, LYRM4, PMF1, KRI1, DDX42, HAUS5, PPWD1, RPN1,
CYC1, SNRPB, RPL18, NOL10, RPL32, NUP85, SBDS, ALDOA, CCDC86, PRPF31, PTPA, ANAPC2, UBL5, MIS18BP1, RPL13, ATL2, THOC7, PWP2, EEF1G, PRPF6, PSMA7, ACTL6A, PSMB5, TONSL, MTREX,
TCP1, HSPA5, DNM2, PLA2G10, SRP72, PDCD11, UBE2I, PCBP1, SNAPC2, WDR75, TOP3A, RPS18, CDK7, TUT1, ATP6V1G1, OSGEP, MRPL14, RPL37A, PSMD3, ZPR1, NFS1, RABGGTA, RRP12, NDC80, BUD23,
ANKRD20A2P, PFDN1, CINP, URB2, SRSF11, EXOSC10, CRKL, POLR3B, IK, RPS24, TAF1C, YPEL5, PPP1R2, RPLP0, PSMD13, MSTO1, ARL4D, RPP40, WNK1, TRAPPC4, TOMM22, PSMC6, DHPS, THOC3, QARS1,
INTS4, BUB1B, PSMC2, TBCB, RABGGTB, DCTN5, SF1, NUP133, ERCC2, SEM1, DDX54, FBL, MICOS10, POLR1H, E2F6, NARS1, MRPL27, HEATR1, UBR4, HNRNPC, PPP4C, STX5, POLR2G, MCM7, NOL6,
MAU2, CWC22, DHX8, POLR2F, DDX41, SART1, PDRG1, YJU2, DTL, ROMO1, CLP1, IMP3, POLR1E, EEF2KMT, EIF4A3, RPS13, NOB1, EIF2B3, RBM48, CRCP, UBTF, GINS4, KIF18A, NUF2, PSMB2,
YBX1, EXOSC2, BCL2L1, PSMG3, ILF2, CENPK, ELOA3BP, RNPS1, U2AF1, NUP88, SEC13, HYOU1, NOC3L, EIF3B, NOP56, DDX56, SRP54, GTF2E1, CRIPTO, CHAF1A, SNRPG, EXOSC4, NDUFB10, NUDT4, EXOSC8,
PPP2CA, PGAM1, RRS1, POLD3, RAD9A, YKT6, RPL14, NSF, MED17, PSMC5, MRPL45, ARMC7, ARL2, TRAPPC5, ELP3, TPT1, RPS15, TAMM41, SOD2, TRAPPC3, ORC6, U2AF2, WDR5, MRPS23, SEH1L,
KIF23, PRPF3, KARS1, GNL2, CDC7, PMPCB, MT2A, CFAP298, ERH, NMT1, CHCHD1, POLR2C, SDE2, INTS1, MNAT1, TOMM40, POLRMT, SF3B2, EIF3E, LSM7, RPL19, CEP43, GGPS1, RPN2, CDK4,
POLR2A, MRPL17, CDC20, CCT2, NUP93, RRP15, PGS1, PHB2, NCAPD2, INS, RPL23A, USP36, RPS17, CHCHD4, SHQ1, IPO7, RBBP5, BYSL, BRF2, NOTCH2NLA, RSL1D1, THOC5, MRPS21, MST1, ATP2A2,
HNRNPU, PSMD1, SF3B1, FERMT2, EARS2, PPP1R8, NLE1, KTI12, CYCS, GAPDH, TIMM44, LAMTOR4, INTS9, RPS15A, RPL35, ECD, LSM3, ATP5MF, DCLRE1B, CENPA, DPH3, ZNG1B, SMG1, POLR2B, KRABD5,
LRPPRC, WDR77, NPIPA1, MTRNR2L8, DNAJC9, UFD1, PRMT1, EEF1A1, GINS3, PRMT5, POLR1B, NAPA, UTP3, GRWD1, HSPD1, DYNC1I2, RUVBL2, NEDD8, MMS19, SOS1, CDC6, NAE1, MPHOSPH10, CPSF2, EIF3D,
EIF2B2, CDK9, PHF5A, SERBP1, RPL6, SMC3, PAXBP1, CENATAC, SLC39A7, COPB2, URM1, MRPL53, POLR1A, TIMM13, MRPS16, CPSF6, DDX55, PPA2, CUL1, SNW1, VPS51, OIP5, SLC25A28, GPS1, TARDBP,
NUDT21, RNF115, RBBP4, COQ4, RPL31, ALG11, ZNF830, TAF8, USPL1, RAB6A, GSTT2B, FBXO5, GPN3, MAGOH, RPL17, VHL, ILF3, CMPK1, TBCC, SMN2, MFAP1, RIOK1, PNKP, WARS1, METTL17,
RBAK-RBAKDN, STRAP, DDX27, TICAM2, MCMBP, CDCA5, ACTR2, RPL18A, NSMCE3, CEP131, TFB2M, KANSL3, WDR74, CMTR1, ATP5F1E, POLR2K, TICRR, SNRPC, NRBP1, RACGAP1, WDR46, SETD1A, CHEK1, SRSF1, WBP11,
PPP1R12A, AHCTF1, ISCA2, FIS1, CALCB, XRCC6, TFRC, PRPF38A, CNIH4, BORA, CIAPIN1, MRPS6, VIRMA, PAM16, TOPBP1, PDAP1, RAD51D, PPP6C, MCM3AP, WDR55, CHERP, MRPL10, COPS3, PTPMT1, H2BC13,
LSM8, SUPV3L1, NHLRC2, NMD3, NOP10, LINC03124, CDIPT, EIF6, NDUFAF3, COG3, UQCRQ, HINFP, DHX33, IPO11, ALG1, BRIX1, KAT8, SRRM1, GTF2F2, RCC1, GDF7, USP7, MANF, COL5A2, MED9,
HYPK, RNMT, PSMA5, RPAIN, NDUFA6, GMPPB, AURKA, PWP1, PLK4, FEN1, MZF1, DERL2, RFC5, ATP6V1A, AP1G2, NCAPH2, IARS2, SRSF3, CACTIN, EMC3, DPF2, CRNKL1, NDUFA11, NOP16, PPP4R2,
EXOSC3, MRPL38, EIF3H, NOC2L, KCTD2, SPDYE2, EMC7, DNAJC8, POLA2, HARS2, PPP1R7, HNRNPM, METTL16, SSRP1, UTP11, ELP1, CDT1, MRPL16, RPS12, CCT5, MRPS14, MRPL20, COX17, SBNO1, PRELID3B,
BMS1, ATP5F1B, ELP6, MYBL2, CAPZB, TPR, UBE2L3, SNRNP70, UQCRH, HSD17B3, ZMYND8, ZNG1C, EIF4E, HLA-C, RUMY2, PKM, H2AC20, FARSA, OR1D2, RBM19, VPS13D, MRPS10, CLSPN, SERINC4, FAM25G,
TOMM20, NCOA4, TLN1, PPA1, EIF4G1, ELL, MRPL43, RTCB, HARS1, INTS5, PPIL4, RBM14, ZNF492, NUTF2, RPL28, MRPS22, RSAD1, PPAN, RPS14, CEBPB, KRTAP4-2, ADSL, ANAPC4, RPA3, MRPS7,
RAD17, STX18, MED22, H2BC6, UNC50, RBM17, GTF2H4, PTPN23, SRP14, IFITM3, EHMT1, PABPN1, SASS6, NCAPG2, PES1, USP5, NELFA, ZNF407, HMGB1, SKP1, IPO13, LTV1, KLF5, EEF1B2, DHX15,
TBCA, MVD, SREBF1, H2BC14, ACTR6, IMP4, GLE1, OR11H1, COPS5, RRAGC, COPZ1, TBP, PPIH, REC8, SNAP23, TUBG1, POTEG, UBE2Z, UTP20, WDR7, TPI1, RBBP8, SPC25, NRF1, ATP5F1C,
NUDC, TEN1, MTPAP, RPL41, SMG6, COX19, RPS5, GET3, MVK, ARIH1, FNTB, MRPL36, RPS21, EIF3I, BCLAF1, COX6A1, TAF5, NDUFS8, MZT1, MRPL49, TEKT2, PCF11, RNF4, DENR, SERF2,
ISCU, VMP1, COX5A, RAD51, KRT8, UBA2, SDHD, DMAP1, CIAO2A, RPP14, UBC, TTF2, SKP2, CUL2, MBTD1, SGO1, POLE, SKA3, MRPS11, CCNB1, MRPL39, ALG1L1P, MRPL55, PPY, MAD2L2,
EML2-AS1, MRPL34, MED4, SCFD1, ANAPC1, ALYREF, E4F1, RAE1, ESF1, RPS3A, GEMIN4, SMG5, NUBP1, PET117, AFG2A, NAA25, NDUFS5, UPF1, NCBP1, NUDCD3, TEDC2, ZNF559, MRPS24, COA7, CTU2,
AFG3L2, BUD13, PRIM1, SDHAF1, SSBP3, H2BC10, SLC7A6OS, CGB5, TFAM, SNU13, ZFC3H1, NDUFA8, MICB, TRAPPC11, H2AC8, MARS1, TMA16, SRSF6, POLR3F, PRC1, WDHD1, MED8, CPAMD8, BANP, NDOR1,
ADAT2, SP2, MCM4, EFTUD2, HSPA14, TUBGCP3, RPS23, UBE2H, NDUFA2, LSG1, PARN, ARCN1, ZBTB35, SRFBP1, LOC7795, BRD4, WDR83OS, TSEN54, TRIT1, FXN, SCD, ARGFX, TAF7, LARS1, VPS18,
TBL3, STIMATE-MUSTN1, SUGP1, PRKAR2A, METTL14, ZNF816-ZNF321P, GNB1L, NPLOC4, RRN3, LCE1C, CENPT, NAA50, TAF4, CCNH, DIS3, ATMIN, CHMP7, EIF3L, TTK, AQP7, CCDC59, DLX3, CXXC1, IPO9, BRF1,
C19orf53, GTF3C1, DDX23, MRPS12, POLD1, FGF10, ATP5F1D, UQCRFS1, UBR5, ATP6V0B, SLC7A5, NFYC, POLR1F, ZBED4, NTF3, HIRA, EIF3M, MRPL2, PSMD12, PLRG1, PFDN6, NRDE2, GTPBP4, H1-4, CDC42,
HAUS6, PSMG2, METTL25, ACTB, KRTAP5-7, MOCS3, ACTR8, MRPS9, CHCHD2, COX11, DARS1, COPG1, RAB7A, NAF1, PGD, ACOT4, LAMTOR2, PDCD7, GCSH, MBTPS1, DDX11, NOM1, SNRNP40, WDR26, PSPC1,
NDUFAF8, PPFIA4, RPAP1, TERF1, RIOK2, GTF2A2, SIN3A, YJU2B, TTC4, MAPK8IP3, CTR9, NAT10, HAX1, KLC2, PFDN5, DXO, H2BC12, TMEM240, MRPS25, MRPL28, SSBP1, RNF168, PNPT1, SPCS3, ZNF174,
TERF2, HAUS4, PPP1CA, NDUFS3, PSMD11, INTS14, PIK3C3, TSG101, GLRX5, MAX, MYO9B, TRA2B, TRIM49C, MED19, 729574, PSMD2, KLHDC8A, FLII, NDUFA5, SNIP1, SRF, HDLBP, KCMF1, SENP6, ALG14,
PFN1, GOLGA8K, YY1, CHMP1A, CYP2A13, CPSF3, SIMC1, KRR1, NUP153, PABPC1, USP17L5, VARS2, NBPF15, SLU7, CTDP1, RAB11A, UNC45A, NOLC1, COX18, CDC37, LYRM2, GNG3, PARS2, TRMT61A, KIAA1143,
HAMP, MRPL24, EPOP, KRTAP4-7, ARMC5, NHP2, IARS1, CEACAM6, LSM4, EIF2B4, GTF2E2, NCAPD3, CHTOP, DDX1, ACE, AKIRIN2, RBM42, PDE4DIP, C9orf78, COX5B, MRPL48, RANGAP1, PRKRIP1, GTF2A1, SLAMF9,
ADGRB1, SDF2L1, ATP5ME, PPIL1, MRPS5, RRP7A, MARCKSL1, COG8, GEMIN6, VPS33A, ZNF506, CRX, SNF8, H1-3, ABCF1, KAT5, KATNB1, BCS1L, TOR2A, GOLGA6L1, GPX2, SETDB1, RABEP1, RPF1, COX6C,
EP400, MAT2A, UQCC2, H2AX, OSTC, HOXD13, ZNF217, RPS19BP1, COPS4, PC, ORC1, POP7, STON1-GTF2A1L, SARNP, DCTN2, ZNHIT3, YAE1, TRNP1, NPAT, SLX9, CRLS1, TUBGCP6, KIF6, MRPS26, MYCBP,
MRPL41, ARHGAP1, NELFE, FAHD2A, CEBPZ, EBNA1BP2, FPGT-TNNI3K, SPR, GRB2, RTF1, LRRC37A3, CHTF8, PKMYT1, DOHH, TTLL11, MED18, INCENP, NOL8, SUPT16H, KCTD5, CENPH, PSMF1, BOP1, FABP5, RPL15,
EIF2B5, PRKRA, SURF6, SRCAP, TTC1, ACTR5, RPL7L1, PSMC1, KRTAP10-9, NSA2, SRSF10, PTDSS1, BARD1, SDHA, SUMO2, ARHGAP11B, DPH6, NBPF3, CFLAR, IFITM2, ATG2A, REEP6, WDR3, ARF1, CXCL14,
UFL1, JAZF1, TAF1B, ZC3H11A, WTAP, IGFBP4, FAM234B, RPL38, PRKD2, KANSL2, MINDY2, TUBGCP5, TARS2, NDUFA9, KCTD10, TRIM46, POU5F1B, NPPC, TGIF2-RAB5IF, TMED2, MCM6, THOC6, RPL27A, PDCD6, EAPP
